BRD-K33860217_CP 94253 hydrochloride_HCC515_24.0_h_10.0_um
Homo sapiens, Harmonizome dataset LINCS L1000 CMAP Signatures of Differentially Expressed Genes for Small Molecules

Set type: small molecule perturbation
Association: gene-small molecule associations by differential expression of gene following small molecule perturbation
Measurement: gene expression by L1000 assay

Increased expression (28):
- 1060P11.3
- AQP3 (aquaporin 3 (Gill blood group))
- CCND2 (cyclin D2)
- CEACAM6 (CEA cell adhesion molecule 6)
- CSTA (cystatin A)
- EPCAM (epithelial cell adhesion molecule)
- HOXC10 (homeobox C10)
- HS3ST1 (heparan sulfate-glucosamine 3-sulfotransferase 1)
- ITGA6 (integrin subunit alpha 6)
- LTF (lactotransferrin)
- LXN (latexin)
- MUC1 (mucin 1, cell surface associated)
- NRN1 (neuritin 1)
- NT5E (5'-nucleotidase ecto)
- PDZD8 (PDZ domain containing 8)
- PSMF1 (proteasome inhibitor subunit 1)
- PTK2 (protein tyrosine kinase 2)
- QPCT (glutaminyl-peptide cyclotransferase)
- SELL (selectin L)
- SERINC5 (serine incorporator 5)
- SERPINA3 (serpin family A member 3)
- SLC1A1 (solute carrier family 1 member 1)
- SRSF6 (serine and arginine rich splicing factor 6)
- STEAP1 (STEAP family member 1)
- SYT1 (synaptotagmin 1)
- TBC1D4 (TBC1 domain family member 4)
- TSPAN13 (tetraspanin 13)
- XIST (X inactive specific transcript)

Decreased expression (44):
- ACTC1 (actin alpha cardiac muscle 1)
- ANXA3 (annexin A3)
- ANXA5 (annexin A5)
- APBB2 (amyloid beta precursor protein binding family B member 2)
- ATP1B1 (ATPase Na+/K+ transporting subunit beta 1)
- CADM1 (cell adhesion molecule 1)
- CCND1 (cyclin D1)
- CPE (carboxypeptidase E)
- CREB1 (cAMP responsive element binding protein 1)
- DACH1 (dachshund family transcription factor 1)
- DDR2 (discoidin domain receptor tyrosine kinase 2)
- DKK3 (dickkopf Wnt signaling pathway inhibitor 3)
- DLC1 (DLC1 Rho GTPase activating protein)
- EFNB2 (ephrin B2)
- GPATCH8 (G-patch domain containing 8)
- HLA-DQA1 (major histocompatibility complex, class II, DQ alpha 1)
- IL32 (interleukin 32)
- LRRC17 (leucine rich repeat containing 17)
- MSLN (mesothelin)
- MYRF (myelin regulatory factor)
- PCNA (proliferating cell nuclear antigen)
- PKIA (cAMP-dependent protein kinase inhibitor alpha)
- PLLP (plasmolipin)
- PNMA2 (PNMA family member 2)
- RARRES2 (retinoic acid receptor responder 2)
- RGS5 (regulator of G protein signaling 5)
- RPS4Y1 (ribosomal protein S4 Y-linked 1)
- RTN2 (reticulon 2)
- SIRT3 (sirtuin 3)
- SLC38A1 (solute carrier family 38 member 1)
- SLCO4A1 (solute carrier organic anion transporter family member 4A1)
- SNX7 (sorting nexin 7)
- SST (somatostatin)
- SUPV3L1 (Suv3 like RNA helicase)
- TGFB3 (transforming growth factor beta 3)
- TIMP2 (TIMP metallopeptidase inhibitor 2)
- TM4SF1 (transmembrane 4 L six family member 1)
- TMSB15A (thymosin beta 15A)
- TNNT1 (troponin T1, slow skeletal type)
- TOX (thymocyte selection associated high mobility group box)
- TWIST1 (twist family bHLH transcription factor 1)
- TYMS (thymidylate synthetase)
- TYRP1 (tyrosinase related protein 1)
- VCAM1 (vascular cell adhesion molecule 1)
